Organism: Homo sapiens
Source: Enrichr library LINCS L1000 Chem Pert
Set type: genes differentially expressed after treatment with a drug or compound
Resource: https://clue.io/

Up-regulated or higher (30):
- ARHGEF2 (Rho/Rac guanine nucleotide exchange factor 2)
- ASNS (asparagine synthetase (glutamine-hydrolyzing))
- ATF5 (activating transcription factor 5)
- CEBPG (CCAAT enhancer binding protein gamma)
- CTH (cystathionine gamma-lyase)
- CXCL2 (C-X-C motif chemokine ligand 2)
- DCLK1 (doublecortin like kinase 1)
- DDX10 (DEAD-box helicase 10)
- DDX21 (DExD-box helicase 21)
- HLA-DPA1 (major histocompatibility complex, class II, DP alpha 1)
- IARS1 (isoleucyl-tRNA synthetase 1)
- IGF2BP2 (insulin like growth factor 2 mRNA binding protein 2)
- KLF4 (KLF transcription factor 4)
- LPL (lipoprotein lipase)
- MAFF (MAF bZIP transcription factor F)
- MME (membrane metalloendopeptidase)
- MOCOS (molybdenum cofactor sulfurase)
- PCK2 (phosphoenolpyruvate carboxykinase 2, mitochondrial)
- PMAIP1 (phorbol-12-myristate-13-acetate-induced protein 1)
- PPP1R15A (protein phosphatase 1 regulatory subunit 15A)
- PRDX2 (peroxiredoxin 2)
- PSAT1 (phosphoserine aminotransferase 1)
- PYCR1 (pyrroline-5-carboxylate reductase 1)
- STC2 (stanniocalcin 2)
- TAF1D (TATA-box binding protein associated factor, RNA polymerase I subunit D)
- TRIB3 (tribbles pseudokinase 3)
- TSC22D3 (TSC22 domain family member 3)
- XBP1 (X-box binding protein 1)
- XPOT (exportin for tRNA)
- YARS1 (tyrosyl-tRNA synthetase 1)

Down-regulated or lower (26):
AGR2, ARID4B, ARL4C, BAMBI, CAMK2N1, CCN2, CCND3, CD24, CRIP2, CRYZ, CYP1B1, DBI, DNM1, GCNT3, ID2, KIF20A, LBH, LGR4, MMP7, MTUS1, PON2, PROS1, TM4SF1, TSPAN13, VAV3,
WWTR1

Set: LJP008 A549 24H-azacitidine-3.33
